Tofacitinib
Homo sapiens, Enrichr library Proteomics Drug Atlas 2023

Set type: proteins whose abundance changes after treatment with a compound
Resource: https://www.nature.com/articles/s41587-022-01539-0

Up-regulated or higher (146):
AADAT, ACAP3, ADAT3, ADGRF1, ADIRF, ADSS1, ALKBH5, ATF7, ATP5F1D, ATP8B1, BCAS2, CADPS2, CARD19, CBLL1, CBY1, CDC25B, CDCA3, CLTA, CLUH, CNKSR1, CNTNAP3, COPE, COPZ1, COQ10B, CRAT,
CSTF2, CTTNBP2, CUL7, CUL9, CYP4F22, DENND5B, DET1, DNAJB5, DOHH, DUSP6, DYNLL2, EEF1A1, EHF, ELOB, ERH, FABP5, FEM1C, FN3K, GATA6, GNB1, GNG12, GSTO2, GTF2A1, H3-3A, H3C1,
HIKESHI, HINT2, HINT3, HOXB4, HTT, IQSEC2, KLF16, KYAT1, LARGE2, LMOD1, LYPLA2, MAP3K1, MAPK12, MAST3, MDM2, METAP1D, MIEN1, MIF, MON1A, MPZL2, MRNIP, MSX1, MTPN, MYL3, NCOA4,
NDUFAB1, NEBL, NKIRAS2, NME6, NPRL2, NSMCE2, NUDT1, PAIP2, PAK5, PCDH1, PCNX3, PDE2A, PDE7A, PDLIM5, PET117, PIAS3, PIGA, PIP4P2, PKHD1L1, PMS1, POLR2I, POMP, POP5, PRR5, PSRC1,
PTPRS, RAD9A, RANBP17, RBBP9, RERE, RNF141, RNH1, RPE, RPS27A, RPS6KC1, SEC14L1, SERF2, SF1, SIK2, SLC12A5, SLC25A30, SMIM12, SMN1, SRI, STYX, TAF9B, TASP1, TIMCC, TNRC18, TNS3,
TRAIP, TRIB1, TRMT112, TTC8, TTN, TXNL4B, UBL5, VWDE, WDR20, XDH, XRCC2, XTBD1, ZFYVE1, ZKSCAN4, ZMAT5, ZNF142, ZNF184, ZNF236, ZNF440, ZNF552, ZNF587

Down-regulated or lower (144):
- ACSL6 (acyl-CoA synthetase long chain family member 6)
- ACTBL2 (actin beta like 2)
- AP1S2 (adaptor related protein complex 1 subunit sigma 2)
- APOB (apolipoprotein B)
- APOE (apolipoprotein E)
- ARL13B (ARF like GTPase 13B)
- ATP11B (ATPase phospholipid transporting 11B (putative))
- AZGP1 (alpha-2-glycoprotein 1, zinc-binding)
- B3GALNT2 (beta-1,3-N-acetylgalactosaminyltransferase 2)
- B4GAT1 (beta-1,4-glucuronyltransferase 1)
- B9D1 (B9 domain containing 1)
- BAD (BCL2 associated agonist of cell death)
- BBS7 (Bardet-Biedl syndrome 7)
- BCAR3 (BCAR3 adaptor protein, NSP family member)
- BRD9 (bromodomain containing 9)
- BTBD3 (BTB domain containing 3)
- CADPS (calcium dependent secretion activator)
- CALU (calumenin)
- CASKIN1 (CASK interacting protein 1)
- CASP10 (caspase 10)
- CBFA2T2 (CBFA2/RUNX1 partner transcriptional co-repressor 2)
- CCDC88A (coiled-coil and HOOK domain protein 88A)
- CCNE1 (cyclin E1)
- CD63 (CD63 molecule)
- CDC34 (cell division cycle 34, ubiquitin conjugating enzyme)
- CEBPB (CCAAT enhancer binding protein beta)
- CEMIP (cell migration inducing hyaluronidase 1)
- CEP128 (centrosomal protein 128)
- CERCAM (cerebral endothelial cell adhesion molecule)
- CETN1 (centrin 1)
- CHKB (choline kinase beta)
- CILP2 (cartilage intermediate layer protein 2)
- CNTROB (centrobin, centriole duplication and spindle assembly protein)
- CPA4 (carboxypeptidase A4)
- DGKH (diacylglycerol kinase eta)
- ECM1 (extracellular matrix protein 1)
- EPS8L1 (EPS8 signaling adaptor L1)
- FBRSL1 (fibrosin like 1)
- FBXO44 (F-box protein 44)
- FGD6 (FYVE, RhoGEF and PH domain containing 6)
- FGFR1OP2 (FGFR1 oncogene partner 2)
- FLNA (filamin A)
- FLNB (filamin B)
- FMNL1 (formin like 1)
- FN1 (fibronectin 1)
- FOSL1 (FOS like 1, AP-1 transcription factor subunit)
- GALNT5 (polypeptide N-acetylgalactosaminyltransferase 5)
- GDE1 (glycerophosphodiester phosphodiesterase 1)
- GK (glycerol kinase)
- H1-0 (H1.0 linker histone)
- HDAC4 (histone deacetylase 4)
- HEXIM2 (HEXIM P-TEFb complex subunit 2)
- ICAM5 (intercellular adhesion molecule 5)
- IFITM3 (interferon induced transmembrane protein 3)
- ITGA7 (integrin subunit alpha 7)
- JARID2 (jumonji and AT-rich interaction domain containing 2)
- JUN (Jun proto-oncogene, AP-1 transcription factor subunit)
- KAT14 (lysine acetyltransferase 14)
- KIFC3 (kinesin family member C3)
- LAMB3 (laminin subunit beta 3)
- LAMP2 (lysosome associated membrane protein 2)
- LCORL (ligand dependent nuclear receptor corepressor like)
- LNX2 (ligand of numb-protein X 2)
- MAFF (MAF bZIP transcription factor F)
- MARCKS (myristoylated alanine rich protein kinase C substrate)
- MCF2L (MCF.2 cell line derived transforming sequence like)
- MTERF1 (mitochondrial transcription termination factor 1)
- MYBL2 (MYB proto-oncogene like 2)
- MYH6 (myosin heavy chain 6)
- NAV3 (neuron navigator 3)
- NDFIP1 (Nedd4 family interacting protein 1)
- NDUFA11 (NADH:ubiquinone oxidoreductase subunit A11)
- NES (nestin)
- NRBF2 (nuclear receptor binding factor 2)
- PAFAH2 (platelet activating factor acetylhydrolase 2)
- PAQR7 (progestin and adipoQ receptor family member 7)
- PCSK9 (proprotein convertase subtilisin/kexin type 9)
- PEX12 (peroxisomal biogenesis factor 12)
- PHLDB3 (pleckstrin homology like domain family B member 3)
- PIGQ (phosphatidylinositol glycan anchor biosynthesis class Q)
- PIP (prolactin induced protein)
- PLAU (plasminogen activator, urokinase)
- PLCH1 (phospholipase C eta 1)
- PLEKHA3 (pleckstrin homology domain containing A3)
- PLEKHF1 (pleckstrin homology and FYVE domain containing 1)
- PPP1R15B (protein phosphatase 1 regulatory subunit 15B)
- PPP1R35 (protein phosphatase 1 regulatory subunit 35)
- PRDM15 (PR/SET domain 15)
- PRRG1 (proline rich and Gla domain 1)
- PTPRE (protein tyrosine phosphatase receptor type E)
- PTPRU (protein tyrosine phosphatase receptor type U)
- RAPH1 (Ras association (RalGDS/AF-6) and pleckstrin homology domains 1)
- RGPD8 (RANBP2 like and GRIP domain containing 8)
- RIC1 (RIC1 partner of RAB6A GEF complex)
- SAYSD1 (SAYSVFN motif domain containing 1)
- SBSN (suprabasin)
- SC5D (sterol-C5-desaturase)
- SDC4 (syndecan 4)
- SERINC1 (serine incorporator 1)
- SH3RF2 (SH3 domain containing ring finger 2)
- SIRT2 (sirtuin 2)
- SKIL (SKI like proto-oncogene)
- SLC25A25 (solute carrier family 25 member 25)
- SLC38A1 (solute carrier family 38 member 1)
- SLC45A1 (solute carrier family 45 member 1)
- SLC7A11 (solute carrier family 7 member 11)
- SRPX (sushi repeat containing protein X-linked)
- SRRD (SRR1 domain containing)
- STC2 (stanniocalcin 2)
- SYNE1 (spectrin repeat containing nuclear envelope protein 1)
- SYTL4 (synaptotagmin like 4)
- TACSTD2 (tumor associated calcium signal transducer 2)
- TAPT1 (transmembrane anterior posterior transformation 1)
- TFR2 (transferrin receptor 2)
- TIGD5 (tigger transposable element derived 5)
- TIMP2 (TIMP metallopeptidase inhibitor 2)
- TIPE1 (TNF alpha induced protein 8 like 1)
- TMC6 (transmembrane channel like 6)
- TMEM263 (transmembrane protein 263)
- TMEM39A (transmembrane protein 39A)
- TNFRSF10B (TNF receptor superfamily member 10b)
- TPM1 (tropomyosin 1)
- TRAM2 (translocation associated membrane protein 2)
- TULP3 (TUB like protein 3)
- TXNDC11 (thioredoxin domain containing 11)
- UPP1 (uridine phosphorylase 1)
- USP38 (ubiquitin specific peptidase 38)
- WTAP (WT1 associated protein)
- XPA (XPA, DNA damage recognition and repair factor)
- YOD1 (YOD1 deubiquitinase)
- ZBTB17 (zinc finger and BTB domain containing 17)
- ZBTB44 (zinc finger and BTB domain containing 44)
- ZDBF2 (zinc finger DBF-type containing 2)
- ZDHHC18 (zDHHC palmitoyltransferase 18)
- ZFP36L2 (ZFP36 like 2 zinc finger CCCH-type)
- ZNF200 (zinc finger protein 200)
- ZNF22 (zinc finger protein 22)
- ZNF460 (zinc finger protein 460)
- ZNF496 (zinc finger protein 496)
- ZNF616 (zinc finger protein 616)
- ZNF691 (zinc finger protein 691)
- ZNF724 (zinc finger protein 724)
- ZRANB1 (zinc finger RANBP2-type containing 1)
- ZSWIM8 (zinc finger SWIM-type containing 8)
